Gene set: Wide Mesenchymal Poly Lps GSE97724 1
Species: Homo sapiens
Database: Enrichr library RNAseq Automatic GEO Signatures Human
Study: GSE97724
Set type: genes differentially expressed between conditions of a GEO RNA-seq study

Up-regulated or higher (250):
ABHD11, ABHD14A, ADAM19, ADAMTS1, AFF4, AL354822.1, ANKRD17, ANKRD40, ANKRD42, ANKS1A, ANPEP, ANTXR1, APEX1, ARHGAP10, ARHGAP24, ARK2N, ARL6IP4, BCR, BEND3, BIRC6, BMAL1, BMS1P10, BPTF, BRD10, BRD4,
BRF2, BTG1, CARM1, CASTOR1, CAVIN1, CBL, CBX6, CCDC18, CCDC80, CCNYL1, CD2AP, CDC42BPB, CDH4, CEP83, CFAP251, CHAMP1, CIZ1, CLU, CNNM4, CNTNAP1, COMMD9, COPS7B, CPEB4, CPT1A, CREM,
CTB-50L17.10, CTBP1, CTNS, CYTH3, DEPTOR, DGAT1, DIAPH2, DMD, DNAJB1, DOP1A, DPAGT1, DPP8, DSP, DST, DYRK1A, ECM1, EDC3, EGFR, EMSY, ENOPH1, ERBB2, FAM171A2, FAM47E-STBD1, FBXL2, FBXO7,
FLII, FLNA, FLNC, FMN1, FN3KRP, FNTB, FOSB, GALNT4, GBF1, GDI1, GMIP, GOLGA4, GPHRB, GTF2I, HCFC1, HCFC1R1, HIPK2, HMOX1, HOXB2, HSPA1B, ID1, IER5L, INPP5B, IPO5, ISG20L2,
KANSL1L, KCMF1, KDM3A, KMT2D, KRABD3, LAMC1, LDOC1, LIX1L, LRP1, LRRC37B, LRWD1, LUC7L2, LZIC, MACF1, MAP1A, MAP1B, MAPK3, MBOAT7, MDC1, MEAF6, MEGF9, MIEF1, MOGS, MRNIP, MRPL30,
MSH5, MTMR3, MTR, NAV1, NBAS, NFIC, NID1, NID2, NISCH, NKX3-1, NOL4L, NOMO3, NOTCH3, NR2F2, NSD3, NSUN2, NUP43, P4HB, PACSIN2, PAQR4, PBX1, PCDH10, PCDH9, PCDHGC3, PDE3A,
PDIA3, PDPK1, PEAK1, PEX7, PFKFB2, PHF13, PHF20L1, PHF23, PIK3R1, PIP5K1A, PITPNB, PITPNM3, PLEC, PNMA1, POC1B, PODN, PPME1, PPP4R2, PRDM10, PSMC5, PSMD12, PSMF1, PSPC1, PSPH, PTHLH,
PTPN1, PTPRU, RALGAPA1, RARA, RASA4, RBM22, RCL1, RELN, RGS4, RHBDD2, RHOB, RING1, RNF111, RP11-231C14.4, RP11-577H5.5, RP11-749H20.3, RUNX1, SCLY, SCO2, SCRIB, SCRN3, SDHAF2, SF3A2, SKI, SLC25A35,
SMG1P4, SMPD1, SNX14, SP140L, SPATA6, STK10, STRN4, SYDE2, SYVN1, TANC2, TAOK1, TBC1D22A, TEAD3, TFB1M, TIMP2, TJAP1, TJP1, TLK1, TMEM182, TNS2, TRAM2, TRIM38, TRMT5, TRMT6, TSC22D2,
TSHZ3, TSPAN7, TTC28, UBE2V1, UBR4, UBR5, USB1, USP11, USP36, VCAN, WASH2P, WNK1, XPO1, YIF1A, ZBTB20, ZBTB24, ZBTB6, ZBTB7A, ZFHX3, ZNF460, ZNF462, ZNF580, ZNF703, ZNF852, ZNG1B

Down-regulated or lower (250):
AEBP2, AHSA2P, ANGEL2, AP000769.1, AP3M1, APRT, ATP5MC3, ATP5PD, B9D1, BCL6, BDKRB1, BOLA2B, C2CD3, CABIN1, CACNA2D1, CBR1, CCL2, CDC50A, CDC5L, CEBPD, CEP44, CHD3, CHLSN, CITED4, COA3,
COLGALT1, COX15, COX5B, COX7C, COX8A, CPNE7, CRYZL1, CTB-159G17.4, CTH, CTNNB1, CXCL1, CXCL3, CXCL8, CXorf38, CYB561A3, CYP4V2, DAPK3, DBI, DCUN1D3, DDAH2, DHPS, DHRS3, DHX36, DNAL4, DNM1P47,
DYNC1LI2, DYNC2H1, EED, EEIG1, EIF4A2, ELP6, EMC7, EMILIN1, ENPP2, EOLA1, ERCC6, ESM1, ETHE1, ETS1, EYA2, FBXO30, FBXW11, FCHO2, FDX1, FDX2, FKBP2, FO538757.1, FRMD6, GAR1, GOLGA2,
GOT1, GPD2, GPHRA, GTPBP10, H1-0, H2AZ2, HDAC1, HDDC3, HEXD, HINT3, HIRIP3, HIVEP2, HLA-A, HNRNPA2B1, HNRNPA3, HNRNPUL2, ICAM1, IFI35, IFI44, IFIT1, IFIT2, IFIT3, IFITM10, IFNAR2, IL6,
IL7R, INHBA, IRF1, IRF2, KLF9, KPNA4, LIF, LIN52, LRCH3, LRP12, LYRM4, MAP3K8, METTL23, MND1, MROH1, MRPL38, MRPL50, MRPL51, MSI2, MTPAP, MYG1, NAPRT, NAT1, NDUFA8, NDUFS4,
NEFM, NEU1, NFKB2, NFKBIA, NFKBIB, NFKBIE, NMNAT1, NNMT, NRSN1, NT5C2, NUCKS1, OASL, P4HA3, P4HTM, PBDC1, PBRM1, PECR, PEDS1-UBE2V1, PGM2L1, PGRMC2, PKD1P1, PLEKHG6, PLLP, PMAIP1, PMM1,
PPEF2, PPP2CB, PRCP, PRKG1, PRMT2, PRMT6, PRPF18, PSEN1, PSMA2, PSME2, PXMP2, RAB13, RAB21, RAB22A, RAB37, RAP1A, RBX1, RELB, RHOQ, RIGI, RILPL2, RNF19B, RP11-1212A22.4, RP11-463D19.2, RP11-949J7.8,
RPL31, RPL39, RPS12, RPS21, RPS27A, RRAGC, SACK1A, SACM1L, SDF2L1, SHLD2, SIAE, SLC31A1, SLC35B3, SLC45A3, SLC61A1, SLC66A3, SLC71A1, SOD2, SPCS2, SRA1, SRSF1, STX16, STX4, STX6, SURF1,
SYNJ2BP-COX16, TAF9, TBC1D10A, TCEAL3, THRAP3, TIFA, TIPRL, TMED1, TMEM14C, TMEM70, TNFAIP2, TNFAIP3, TNFAIP8, TP53BP1, TRA2A, TRABD, TRAF1, TRAF3, TRAPPC3, TRIM16, TRUB2, TSEN15, TSLIG3A, TSLIG3B, UBE2H,
UBE2K, UQCRC1, VCAM1, VMA21, VPS26A, VPS33A, VPS50, VPS54, WASH6P, WBP1, WDR74, ZBTB22, ZC2HC1A, ZC3H12A, ZFYVE16, ZNF267, ZNF326, ZNF354B, ZNF564, ZNF662, ZNF670, ZNF75A, ZNF841, ZNF850, ZNHIT6
